Ahr KO mouse GSE10082 sample 1465
Mus musculus, Enrichr library Gene Perturbations from GEO

Study: GSE10082
Set type: genes differentially expressed after knockdown, knockout, mutation or overexpression of the named gene
Resource: http://www.ncbi.nlm.nih.gov/geo/

Up-regulated or higher (320):
1110038F14Rik, 1810019D21Rik, 2700079J08Rik, 2900057H02Rik, 4930480G23Rik, 9230104K21Rik, 9330112F22Rik, A930036K24Rik, Aass, Abcc3, Abcd2, Abcg5, Abhd2, Acot3, Acot4, Acox1, Acsl4, Acyp2, Adora1, Ago2, Agxt, AI428301, Alas1, Aldh1b1, Aldh1l1,
Angptl8, Antxr2, Apol9b, Aprt, Por, Arl3, Arrdc4, As3mt, Asl, Asns, Ass1, Atad3a, Tat, Atp4a, Atp6v0d2, Avpi1, AW555355, Bag3, BC089597, Bche, Bhlhe40, Bin3, Bmper, Brd2, Btg2,
Camk2n2, Cbr1, Ccl21a, Ccn2, Ccnd1, Ccnt1, Cd99, Cdc42ep5, Chka, Clec7a, Coq8b, Crim1, Cth, Ctsl, Cyb561, Cygb, Cyp17a1, Cyp26a1, Cyp2a5, Cyp2b10, Cyp2c55, Cyp3a13, Cyp4a10, Cyp4a14, Cyp4a31,
Cyp4f15, Cyp7a1, D130043K22Rik, D17892, Dancr, Dbp, Dbt, Ddit3, Ddit4, Ddx6, Degs1, Degs1l, Dhcr24, Dhdh, Dhtkd1, Dleu2, Dnajb1, Dnajb14, Dusp6, Ear12, Eef1e1, Egln3, Erdr1x, Esm1, Esr1,
Etnk2, Etnppl, Fads2, Fam47e, Fgl1, Fh1, Fhit, Filip1l, Flvcr2, Fst, Fuom, Gar1, Gdf15, Ggact, Gls2, Gm11266, Gm14326, GM19858, Gm7536, Gm8615, Gm8801, Gnat1, Gnl3, Gnpda1, Golt1a,
Got1, Gpat3, Gpt2, Grn, Gsta1, Gsta2, Gsta4, Gstk1, Gstm3, Gsto1, Gstt2, Gstt3, Gvin1, H2ax, H3c14, H3c15, Hal, Hexa, Hexb, Hgd, Hip1r, Hmox1, Hspb8, Hsph1, Hunk,
Hyal1, Ifit1, Ift20, Ift74, Igfbp1, Igfbp3, Igkv6-23, Igkv8-30, Igtp, Il17rb, Ildr2, Impact, Irs2, Itgb1bp1, Itih2, Ivd, Jazf1, Jun, Kctd15, Lcn2, Leng1, Lepr, Lhpp, Lifr, Lipg,
Lmo4, Lonrf1, Lpl, Lratd2, Lyve1, Lzts3, Macir, Mad2l1bp, Mafb, Mat1a, Mbl2, Mbtps2, Mfsd2a, Mir17hg, Mknk2, Mmachc, Mmd2, Mpeg1, Mt1, Mt2, Mvd, Nabp1, Naga, Nampt, Ncor2,
Nipal1, Nnmt, Noct, Nolc1, Nop2, Nop56, Nop58, Nqo1, Nrep, Nt5dc3, Nufip1, Oat, Onecut1, Onecut2, Orm2, Pck1, Pde4b, Pdk4, Pigp, Pir, Pla2g12a, Plk3, Polr2h, Postn, Ppa1,
Ppl, Ppm1k, Pprc1, Prlr, Prom1, Pus7, Rab30, Raet1a, Rasgef1b, Rbm3, Rbp1, Rdh13, Renbp, Rnaseh2b, Rnf145, Robo1, Rpap3, Rpp40, Rrp12, Rrs1, Saa1, Saa2, Sat1, Sds, Sbk1,
Cd36, Sdc1, Sdc4, Sdsl, Serpina3n, Serpina6, Aig1, Sgk1, Sik1, Slc10a2, Slc16a5, Slc16a7, Slc17a1, Slc25a15, Slc25a22, Slc25a25, Slc25a51, Slc2a1, Slc3a1, Slc40a1, Slc5a6, Slc67a1, Slc7a2, Slco1a4, Smug1,
Snhg6, Snord47, Sntg2, Socs2, Sptssa, Sqle, Srrm2, Sulf2, Sult1a1, Susd1, Tafa2, Tff3, Tgm1, Tgm2, Tgtp1, Timm10, Tk1, Tm6sf2, Tmem176a, Tmem176b, Tmem25, Tmtc2, Traf3ip2, Trib3, Trim39,
Tspan4, Tspyl4, Tsr1, Tuba8, Twf1, Txn2, Upp2, Uprt, Uroc1, Usp6nl, Uspl1, Wdr43, Whamm, Wsb1, Zap70, Zc3h8, Zfp275, Zfp36l1, Zfp746, Zfp9

Down-regulated or lower (277):
Pnpla7, Steap4, Lgr5, Ppm1m, Ugt2b37, Pkhd1, 2610528J11Rik, Atoh8, Aox3, Angptl4, Slc22a7, Cela1, Ggcx, Tent5a, Slc25a47, Folr2, Mmp15, Met, Hopx, Blvrb, Insig2, Zbtb16, Pnp, Fnip2, Rdh9,
Fabp5, Adi1, Dct, Spata2l, Niban2, Nr0b2, Ca2, Zkscan3, Zfp932, BC021614, Tnfaip8l1, Nucb2, Fam107b, Rassf5, Lrfn3, Gucd1, Dapk2, Tmie, Ocln, Ptgr1, Stmp1, Gm2788, Slco1b2, Mad2l2, Slc30a10,
Cyp1a2, Slc34a2, Ero1b, C6, Ces1g, Iigp1, Chlsn, Ces1e, Clpx, Hsd3b5, Fermt2, Pdzk1, Fbxl20, 1810055G02Rik, Akr1c14, Sult2a8, Proca1, Tkfc, Kdm2b, Bmyc, Mup10, Retsat, Rhpn2, Npas2, Gck,
Glo1, Resf1, Map3k5, Akr1c20, Ly6a, Slc45a3, Slco1a1, Gclc, Ddah1, Slc39a4, Arhgef3, Adh4, Cyp4v3, Plekhf1, F2r, Kpna4, Sco2, Rnf152, Aqp1, Cyp2c37, Dyrk2, Cadm4, Ido2, Ehbp1, Dhrs1,
Cnmd, Alg10, Sucnr1, Hhex, Ulk1, Slc35a3, Bach2, Cdc42ep4, Depp1, Rrm2, Cfap20, Slc17a3, Smagp, Slc22a30, Kifc3, Scnn1a, Cyp2d13, Plscr2, Cyb5b, Ces4a, Ces2g, Me1, AI195470, Slc22a1, Elovl3,
Sowahb, Nr3c2, Khk, Rmdn2, Nxpe2, Lims2, Sorbs1, Vcl, Cited2, H2-Q7, Ank, Avpr1a, 6430706D22Rik, Abcb11, Slc46a3, Rnf125, Hycc2, Dnph1, Hba-a2, Kcnk5, Pfn2, 5730414N17Rik, Mttp, Setdb2, Adcy9,
Pdk1, Pex11a, C730036E19Rik, Cyp2c70, Cd163, Adh6-ps1, Tbc1d2b, Fgd6, Cyp2d9, Arrdc3, BC029214, Susd4, Derl3, Olig1, Mn1, Tcim, Nat8, Mme, Tsc22d1, Plekhb1, Tacc2, Colec12, Gse1, Nox4, Fgfr3,
Alg6, Aqp8, Fcna, Fitm1, Irf2, Lhx6, Foxa1, Ralgapa2, Rarres1, Serpina12, Cnp, Dclk3, Plaat3, Tlcd2, Hao1, Dio1, Abcg2, Tppp, Slc2a2, Cyp26b1, Cpeb2, Abhd6, Acy3, Inhbe, Klhl2,
Rps6ka1, Hdhd3, Mast3, Col27a1, Serinc2, Serpina4-ps1, Irf6, Smo, Gulo, Pklr, Rgs16, 1700066M21Rik, Pdilt, Inhbc, Vmp1, Rad1, Ift70b, Ces2c, Sdr9c7, Pygl, Gpd2, Entpd8, Atp11c, Pde9a, Slc16a2,
Ppp1r3b, Kifc2, Leap2, Gm20319, Unc119, Ugt2b38, Nr1i3, Paqr7, Gm17753, Gadd45g, Inhba, Smurf1, Ces2e, Stat5b, Spp1, Gbe1, Olfml1, Fbxo21, Mxra8, Fgf1, Cyp7b1, Mylk, Shld2, Ufl1, Bcl6,
Nat8f5, Gatm, Glul, Cln8, Carmil1, Cyp4a12a, Mief2, Dhrs3, Phlda1, Lipc, Foxq1, Capn2, Pdgfc, Trp53inp2, Hectd2os, Hspb6, LOC100048884, Pnp2, Zfand4, Alox5ap, Nxt2, Ccnf, Hsd17b2, Spns2, Oasl1,
Npr2, Hdac5
